Organism: Homo sapiens
Source: Enrichr library LINCS L1000 Chem Pert
Set type: genes differentially expressed after treatment with a drug or compound
Resource: https://clue.io/

Up-regulated or higher (131):
LXN, NEAT1, ERO1A, NMI, H2BC5, AGR2, PLIN2, MAP1LC3B, GDF15, RAB9A, ABCA5, ISG20, GSAP, SLC7A11, ERBB4, STC1, HECA, RIOK3, KDM3A, AMIGO2, DDIT3, DUSP1, MARF1, NRIP1, DARS1,
RALA, STX1A, H2AC6, ADM, WNT5A, SOX4, CBLB, N4BP2L2, TUT7, RALGDS, NCK2, NQO1, FXR1, CREB1, CD55, MAFF, JUN, DENND1B, BACE2, KDM5B, TNIP1, SLC16A6, GDPD5, NPC1, CYTH1,
BTG2, TNFAIP3, ACOT9, TMC5, CTSL, GOLM1, NCOA3, CDK7, ARMCX3, PTPN12, TUBA1A, CCNG2, SPTLC2, PARP8, VEGFC, CTBP2, HMOX1, NOL7, TIMP3, EGF, RHOB, CCL20, PLOD2, RHOBTB3, FKBP14,
TIPARP, BNIP3, SDCBP, PRRC2C, WSB1, RIPK2, TDRD7, CDKN1A, LCN2, TRAF5, ATF3, EMP3, CEACAM6, RGS10, TUBB6, WASHC4, IGF2BP3, MYBPC1, OPTN, IFRD1, KLF6, GPRC5A, KYNU, DSG2, S100P,
CDKN1B, SORBS3, CAPN3, VIM, MLPH, MGLL, CASP7, JARID2, TOM1L1, TAF1D, KIAA0753, SAT1, HBP1, GALNT3, ELF5, MICAL1, DAPK1, BNIP3L, TUBB2A, TSC22D3, NT5E, INPP4B, CD99, MXI1, OFD1,
KDM5A, POLR1D, RGS1, IRS1, ZNF292, GCC2

Down-regulated or lower (145):
HLA-DQB1, PSMD3, LIMCH1, TMPO, MCM4, LSM4, CCL19, FH, TFDP1, PARP1, ADGRG2, CLU, MSH6, MRPS12, SELENOP, CDK1, DCXR, CCND1, CXCL13, PAFAH1B3, C3, KRT13, PPIC, RARRES1, BHLHE41,
H2AX, TPSAB1, STOM, GAS1, MCM6, PRMT1, MRPL12, TNFSF10, TYMS, TGFB3, IFRD2, RRM1, TRIM29, CPE, CDC25A, EFS, DHCR7, ZWINT, CRISPLD2, TRIB2, DHCR24, TSPAN4, ACOT7, ASPN, MGP,
GSTA1, AKR1C1, TMT1A, UBE2S, MPZL1, IGL, TIMM17B, TCF4, ENO1, GRB7, SEPHS1, TOR3A, GPD1L, PCCB, CSE1L, SLC5A6, SPON1, COL14A1, EBP, LIG1, ITM2A, ALDH1A1, ADIRF, TMEM97, PGRMC1,
ACAA1, LEF1, SNRPB, SRM, UBR7, IGKV4-1, CHI3L1, PRKCD, SSX2IP, MAMLD1, RRM2, SDC1, ICMT, SLIT2, SMARCD2, GOT2, C1QBP, STARD3, CRIP2, E2F2, SDF4, MYBL2, RGS13, FEN1, SMAD1,
KRT5, IDH3A, HSPD1, CD93, UBE2M, CXADR, IGHM, KRT8, JCHAIN, CYP4B1, NPTX2, KLK7, PPIF, HLA-DQA1, NPY1R, RGS5, POU2AF1, MLEC, MYCBP, DTL, KLK8, EFEMP1, MFAP4, KRT7, CEP15,
FKBP1A, PGAP3, HADH, PCNA, S100A7, DUT, UNG, TMEM147, NOLC1, PTGDS, CX3CR1, CHRDL1, BCL6, HNRNPAB, PIK3C2B, PRKCA, FASN, WT1, CLPTM1, SPINT2

Gene set: LJP006 SKBR3 24H-GSK-2126458-10
